Organism: Homo sapiens
Source: Harmonizome dataset LINCS L1000 CMAP Signatures of Differentially Expressed Genes for Small Molecules
Set type: small molecule perturbation
Association: gene-small molecule associations by differential expression of gene following small molecule perturbation
Measurement: gene expression by L1000 assay

Increased expression (73):
SPON1, PNKP, CD24, LXN, HMOX1, SLC38A2, HTATIP2, SOX4, AEBP1, UGCG, UCHL1, KCNS3, MYO1B, CLIC4, AQP3, SERINC3, RNASE1, EYA1, MYLK, VAV3, STK10, GUSBP3, 1060P11.3, FOXO4, TOB1,
MXI1, DKK3, TCF12, ZNF586, FRZB, AMDHD2, ZNF91, ST3GAL5, MAP7, TXNIP, PTN, ME2, FOLR1, ITGA8, SMAD4, SCGB1A1, HPGD, ADIRF, GAS6, XIST, CORO1C, ID4, SQSTM1, LTF, ID1,
RIN2, HSD17B11, SCD, ZSCAN18, EIF4B, AQP1, TNNT1, FXYD5, HBP1, SLC26A2, MPO, CCNG2, YWHAE, TM4SF1, CDKN1B, SLC25A14, HSD17B6, IGF1R, GPM6B, PTPRO, WDTC1, SVIL, TPP1

Decreased expression (50):
NQO2, EGR2, CCL20, AFP, TUBB2A, CTTN, RPS4Y1, AK2, NOP16, HK2, ANXA3, ASMTL, HLA-DQA1, SLCO1B3, PUM3, TNFRSF10B, MMP12, TGFA, IDO1, SDF2L1, GRWD1, SERPINB9, HSPH1, FSTL1, CD55,
E2F2, PLK2, PMM2, DDX3Y, PRDX2, RRP15, DTL, SHOX2, SEL1L3, TFF3, DDX21, C3, SOCS1, SLC7A5, MATN2, DLK1, KDELR2, PALLD, SLC7A1, PPIF, GBP1, NR2F6, ELP1, PRR7, SRSF7

Gene set: BRD-K68065987_MK-2206_EFO27_6.0_h_10.0_um
